Organism: Homo sapiens
Source: Harmonizome dataset Carcinogenome Chemical Perturbation Carcinogenicity Signatures
Set type: small molecule perturbation
Association: gene-small molecule perturbation associations by differential expression of gene following small molecule perturbation
Measurement: gene expression by L1000 assay

Increased expression (918):
ST3GAL5 AARS1 SPAG4 HBA1 MTHFD2 NFATC4 IGHMBP2 NLRP4 PYCR1 GFPT1 PSAT1 ACAA1 GLRX WASF3 ENOSF1 DHRS2 HBB TRIB3 FCHO1 RAB31 CTSL COMP STXBP1 SLC1A4 NUCB2
ALAS1 PSORS1C2 EDEM1 TIMM17B VSIG2 CDC25B GARS1 DNMT3A CCNF LIM2 GID4 IVL XPOT RNF170 TXNRD1 POLD4 OXCT2 PLCD1 KIFC3 CRCT1 PRDM8 LOC128125814 IL1B OLFML3 UPP1
MFGE8 CCNA1 IBTK YARS1 FLG WFS1 BMP8B EVPL SH3YL1 RAP1GAP PORCN AGR2 MAP3K10 NDOR1 PPARG PCK2 NUP133 KIF17 FNDC3B CYP27B1 PHGDH VCY1B MYH9 KCTD11 CAMTA2
SPX ROPN1B MANF FAT2 SLC38A10 TPSD1 SLC3A2 DDX10 CASK DKKL1 GDPD2 TPD52L1 HDAC7 CYP11B2 CHMP4B SPRR2B DNAJB2 KDM5C CARS1 SUPT5H TUFT1 RCN3 SPTBN4 TMEM134 ARHGEF2
P4HA2 GPT HBEGF HAND2 ALOX12B WIF1 POU3F1 CLOCK CEBPG STX1A DNASE1L2 TCP11L1 ECM1 ATP9B MYO9A CST2 KCTD13 ZMYM2 CCNP NCOR2 TBKBP1 FLNB CDSN PRRX2 ATP11B
STC2 LOC114841035 DDRGK1 KRT16 RHOBTB2 FYN PAM16 KCNG2 ADGRB1 SPRR1A KLK5 SEMA7A LRRC32 SUN2 OSTF1 ELAVL3 IGF2BP2 TCF15 TMPRSS11E SIL1 GALK1 YIF1B QPCT ASNS TCHH
ZCWPW1 CDK8 TES KCTD15 NOX5 EVX1 ACTC1 CHST8 FHL2 NT5M DRD4 SLC39A2 CHRNE CXCL14 CPB1 SLC16A5 CENPT DNAJB9 HSF4 MROH7 S100P LOC124908558 ARHGAP33 OR1E2 RAX
SNAPC2 KCNQ4 SMR3B PCDH1 MYBPH IL1A LHFPL2 MINK1 LYST COX17 KLK14 SAP25 LHX5 REPS1 POMC TGM1 TAFAZZIN SQOR TGM3 PCCB SPRR1B CA6 WHRN EEF1AKMT4-ECE2 SH3BP1
LOC122539214 FKBP14 ITGAV CUL7 UPK3A GSK3A IL37 CD5 TXNRD3 CACFD1 SNED1 PLA2G4B PLAC1 VLDLR CDPF1 EPRS1 CRISPLD2 HMOX1 NFKBIL1 PKP1 SARS1 NGF PRR36 ACOT8 PRRG3
EGR3 RNF43 SULT2B1 MAN2A1 POU2F2 VPS37B ZNF750 RBM6 PMAIP1 TNFSF9 RBCK1 SEC63 PIGK ZNF506 COL5A2 CYB5R2 GTPBP2 SYNE3 IGFBP4 SNPH TARS1 PLPPR2 PLOD3 CSRNP2 PYGB
TBL1X LRP10 LAD1 KLF11 CCND2 LYPLA1-TCEA1 RRAGD SYNGR4 NDRG1 PTGER1 CNDP2 LCE2B HSD3B2 SPSB3 CEBPE EFNB1 SLC7A11 TMEM39A NLGN3 UPK1A CCIN CYP11A1 MACF1 CD248 HSD17B14
AMN PHF20L1 PTK6 DUX4 ARFGAP3 ACBD4 TMEM59L HSP90B1 ETV7 CDK7 FOSL1 ZNF783 COL8A2 PRSS50 ZNF354A RNF128 RAB25 NRBF2 HAS2 CDK5R1 BGN SPINT2 TNIP1 PIGV SMOX
GSTZ1 CRAT THRA GRK1 PIP5K1C ANKRD11 CAV3 PLAUR RPS6KA2 NDEL1 TRPM2 HOPX IL36G VPS4A ATMIN S100A12 KCNH4 PLIN2 SIRT2 CNGA1 CEP290 CLTCL1 LUZP1 ENTPD6 TMEM40
STUB1 ZNF573 ZBTB7B RRBP1 PEX7 TLX1 BNC1 UNC5B ZNF26 PPP1R13L KRT9 CPLANE2 NPIPB5 TRIM11 YES1 HECTD4 LRIG3 CHAC1 ATF4 CHPF NR1D1 OTOR GLI3 SLC35B1 EPHB3
GOLGA3 HYOU1 NBAS ANO10 DNAJC12 TGIF1 EEIG1 MZB1 SS18L1 AHCYL1 OR3A3 TBL2 FBP1 LORICRIN TRPV5 AADAC AKTIP STIM1 OVOL1 COCH GSTT4 PITX2 POMT2 AMHR2 BSG
MYL7 INPP1 ZNF518A GRB10 CTF1 CAMKV NT5DC3 PLA2G6 ZFP64 RPN2 ATXN2L GJC2 IER3 ABCB8 NPAS2 WNT7A YPEL1 GDF5 ANKRA2 CDX1 ECHDC2 PPDPF RAD54L2 FZD5 P2RX1
DDX43 LOC102724652 ACOX1 PRLH IFT88 CYP24A1 PDE6G GPR3 GTF2IRD1 RAB5B CELSR3 ANGPTL4 ARPP21 PTX3 HMGA2 RIOX2 VRK2 IL1RN PURA COL5A3 NECTIN2 PAEP SKIC2 ABCG1 HMX1
TLE6 FLRT1 MPPED1 PRRG2 TYR KRT76 SHH EXTL1 SPANXA1 CKAP5 ICAM4 ACTN4 TCFL5 DNAJC10 EPHX3 SHMT2 KIF13B SDC4 SH3BGRL3 ALG13 CLDN6 P4HA1 TNN CLIC3 SQSTM1
DUS2 SSR4 TMEM94 MMP17 MYH3 CACNA1B OVOL3 PLCXD1 HOXB8 RPL10L TAC3 ZNF302 BABAM2 FN1 PTGIR SOX10 HIC1 MAFF NLRX1 ABCA12 PRELID3B KIF16B GPR143 ARSL NFE2L1
GALNT10 ADM2 SLC35A3 AGTPBP1 KPLCE GOLGB1 APOBEC3F FNDC4 HSPA13 GNA15 EPHB6 ARVCF HGFAC SLC6A14 EFNA3 THBS2 HEYL SMG9 WIPI1 HERC5 XAB2 EFCC1 SCT MCOLN3 HDLBP
FICD IL36RN MED13 CCDC70 TPM1 CLDN9 OSBPL2 UCMA VILL CDK19 EPHA2 MMP19 PAPPA2 WNT6 FOXN2 SRF SLCO1B3 MPIG6B MYO1D ITCH LHB IL3RA ULBP2 DUSP7 TBX21
ISLR FBLN2 PDE1B PRSS3 DDN CALML5 MMP23B KANK2 MTHFD2L ITGA5 CYP11B1 MAST4 ABTB2 TRIB1 IGF2 PHKG1 FSCN3 CRTC1 PCOLCE KCNG1 STYXL1 HOXC11 HSD17B2 CCL3L3 PSKH1
ETNK2 B3GNT3 OTUD3 POU4F1 AGRP SEC16A CBARP KRT2 CDK2AP2 ATOX1 MFAP2 TSTD1 ATXN2 PSD3 TRAPPC11 NPHP4 SLC25A14 NGLY1 SLC7A1 ACTL7A KRT6B P3H3 ACSS3 SLC67A1 SLC33A1
CALCOCO2 SKIC3 NBEAL2 WDR13 EBI3 GRM4 DGKG TMEM265 RHCG CHI3L1 ECH1 PLTP PDPN ALDH3B2 ACVR2B SDCBP DGKD UFL1 CTSK CALU SRPK3 KRT33B NPPB MYH7B CCDC90B
DSG1 MAGEC1 NPPA CYP21A2 GPC1 CACNA1H CLDN4 P2RX4 SAPCD1 SERPINE1 MYOG POU3F3 EIF4EBP1 PI3 HOMER1 MIER2 SLC5A2 SNX6 BSPRY ICAM3 TEAD3 PLK3 PMS1 MYBPC1 NCOA6
FER GJA8 EPB41L4B APLNR RHOF INSL4 HPGD MEF2B SLC6A13 ERP29 ZCCHC24 PRSS53 CD55 GSK3B TBX4 IARS1 HEBP2 TFE3 MNX1 DLGAP4 KRTAP5-2 PITX3 VAT1 EBLN2 DUSP5
PTCH2 DDR2 LRRN2 KLK1 ABHD4 CRYBB3 TMEM45A FAM3A GOLGA8N PROP1 CCDC57 PXDC1 ARPC5 MARS1 MID1IP1 PTH2R CRADD HBQ1 PLEKHG3 HMGCL CCT6B USP2 WWC3 NPIPB4 LMO3
ATF7IP2 DDX54 KRTAP5-3 LAMC2 ARFGAP1 NXF2B AGAP2 LIF RGL2 HABP4 ADAMTS2 MN1 ZNF32 SPRY2 ATP6V1H MBNL3 NNAT FAM53B UCHL3 SPARC NPFFR1 IFRD1 OLAH PHKA1 NOD1
DNAJC1 RFX1 GLTP KTN1 APPL1 CEP104 TTC3 FNDC8 SLC22A13 TNNT2 EFHD1 PWWP3A IL22RA1 NAMPT SLC19A2 CTPS1 SMR3A TMEM214 SPMAP2 IQGAP2 RAB43 GGT5 PRSS8 ACO1 HAO2
GABRQ POF1B COL5A1 AQP6 TMEM147 TREX2 NR2C1 NOS1AP GMPPB LIPG TSPOAP1 SPAG1 CCPG1 GFER PPP1R14D SPRR3 NUPR1 HIP1R KDM6B TAF4 CILP NXPH3 PAIP2B NAA35 CEP350
TLE1 TVP23B BOLA1 HBG1 PTER S100A7 DAPP1 HELZ SMCO4 KRT17 SLC22A3 RABGGTA IHH MYH13 SMARCC2 ENTHD1 CREB3L2 TACR2 INHBA HSD17B1 C2CD2 DEFA3 NPC1 VCPKMT OR1D2
IL36A KMT5B OPRPN ENGASE UPK2 AKAP11 CKAP4 NELFE SLC22A1 LTB4R KLF7 WNT10B GALNT1 TGM5 KLHL2 FOXO1 OXT PADI3 EIF4G3 FAR2 PALM AXIN1 PRAF2 GJA3 RNASE12
DMPK NR1I2 TRAF3IP2 POU6F1 KRT1 PLXNA3 EMX2 PTPRT PTPN12 SNAI1 HIVEP3 JUP NGB XIAP HSPB7 SPTB GPR25 MYO6 DUSP6 PTH1R INHA CTC1 ALOXE3 FOXN1 CDH15
CPNE7 CCN4 PRSS22 OFD1 MAST2 CYP3A43 GNG12 LRRC15 SEC61B MBD1 RUSC2 YTHDF1 ST3GAL1 ECI1 PDCD1 APBA3 TXNDC5 ERV3-1-ZNF117 HIVEP2 DMXL1 KLHL3 CTBS MDC1 NKIRAS2 TCIRG1
INO80D RBMY1J SHISAL1 H1-3 CD53 KRT6A GOLGA7 SGPP2 LFNG NXPH4 MAPK8IP1 GPRIN1 CHST11 OBP2A PDXK TSKS PRDX4 HDAC6 CEND1 CELF3 ARID3A ACSM3 COL6A2 AQP2 STK32B
HHLA1 CASC3 FTCD USP4 ADAMTS7 TBC1D13 CHIT1 SLURP1 CCDC88C CBX4 WHR1 TK2 MAP4K5 SEC23B EGLN1 ADAM30 CACNA1A TXNDC15 TEC CYP46A1 TOM1 CYP26A1 DECR1 VDR S100PBP
SLC1A5 NOMO3 LONP2 TPM4 LTK TNFRSF13B AIRE TAGLN PRPSAP1 SLIT2 JMJD4 STK11 ARHGDIG RPH3AL CKM UCN PPARD TDO2

Decreased expression (650):
OXA1L, HSPA8, TM9SF3, RPIA, TMEM50A, HOXA5, PFN1, S100A4, CDC45, UQCR10, STMN1, PCNA, TKT, OAT, TUBB6, ARID4B, MCM3, POLE2, FEN1, DNMT1, DCK, BID, NASP, LCMT2, GINS3,
NUP153, UBR7, ADI1, GMPR2, CDK2, NGRN, SMNDC1, COMMD9, INTS9, CCT5, CFAP20, PARP1, MCM5, APEX1, MAPKAPK3, DNAJA1, TSPYL1, AREL1, UBAC1, SLC25A46, DTL, NUP85, PCLAF, HMGCS1, ZDHHC6,
HELLS, FAM32A, TATDN2, TRIP13, ADORA3, TRIM22, HSPBP1, ERCC3, BABAM1, BPIFA1, PRPF31, DBR1, CSTF2, SLC25A12, SCGB1A1, EXO1, PLEKHF2, MYBL2, CIAPIN1, EMC8, TMEM14A, SF3A3, OAZ2, TMCO1, GINS2,
ATG14, ZNF227, ZWINT, FAIM, BEX3, RPUSD2, LYRM4, WFDC2, CYREN, AGPS, YJU2, HOXA4, PRMT5, STARD13, BTBD1, EZH2, ZSCAN5A, DHX29, NDUFS3, CWC25, XPO7, MSMB, CHD8, MTMR14, RPA3,
RBBP9, ELOVL6, SPPL2A, RAD51AP1, STEAP3, PGRMC1, FCER1A, MPC2, TUBA1B, NR2F2, RFX5, ACIN1, UFD1, ATG5, NCOA4, CWF19L1, ICOS, AP5M1, DHFR, HTD2, INSIG1, CLPX, JPT2, DCUN1D1, DHX8,
PSMC1, GFUS, HEXIM1, QARS1, SH3D19, EYA4, DRC9, RPP30, GMNN, CRYZ, MSH2, R3HCC1L, ECSIT, AKAP12, FLOT2, TRIM8, MS4A6A, HSBP1, TMX1, MAIP1, NT5DC2, NGDN, HPS6, PRCC, HMGCR,
MED17, NUP160, FOXF1, TUBA1A, HSP90AB1, CHUK, MCM6, ELP5, MFAP1, NUBP2, SLC17A6, MORF4L1, MIDEAS, DEK, GEMIN6, GTF2F1, TIMM23, QSER1, PSMB5, SLC25A44, TBCC, AKAP8, ADH7, MCM7, IRF9,
CDC6, MAT2B, ABRAXAS2, HDAC2, POLE3, CASP8, MDH1, YTHDF2, EAPP, SNRPE, CALCRL, METTL17, TLR5, NEFL, COX15, GTF2A2, ALDOC, MCOLN1, ZNF45, LGALS9C, ZNF143, RFC3, LRIG1, DMBT1, KBTBD4,
NAGPA, SLCO2B1, VANGL1, MYZAP, DSN1, PDE3A, MFNG, SLFN12, SRSF2, CD4, PSMC3, ZNF207, KLHL9, VAV3, KANSL1, MCMBP, MTMR12, TUBB, DCLRE1B, PIK3IP1, NPM3, SFXN3, POLR1A, DAD1, FRAT2,
TIPIN, CTSC, SECTM1, PSMC3IP, PBK, KIF11, TMEM9B, ARHGAP22, G3BP2, PPP6C, SP3, SYPL1, ALOX15, APBB1IP, EID1, S100A13, ITGAE, PRCP, SKP1, HMGN2, SCGB1D1, SRSF3, ERCC6L, NOSIP, POLD1,
SLC25A5, GTF2E1, GLRX5, RRM1, TMC5, LINS1, DHX40, MTRR, MAP1LC3C, SLC44A4, MCM9, ASRGL1, CISD1, GTF2H4, DNAAF2, ERI2, PRR15L, TSPAN3, FUCA1, QRICH1, SAMHD1, ANKRD10, TPGS2, ZC3H4, EIF4A3,
TAGLN2, TMEM160, SLC66A2, VRK1, GET3, CHL1, DUT, WDR73, TNFSF10, TXNL1, DCTPP1, CYCS, TGIF2, FN3KRP, PSME3, PSMB3, FAM13B, ATRIP, ASF1A, TAF9B, WDR77, IMP4, EPB41L2, TMEM177, PTEN,
PYGL, ERH, PTGES3, COA3, RFC5, NAA40, QTMAN, TSPAN4, TRMT112, IKZF5, ISCA1, SCARB1, NLGN4X, CSTF2T, ANPEP, SMIM41, RNF138, ATAD2, PCMTD2, FASTKD3, ZNF557, NMT1, IDI1, TMEM14B, MUC4,
WDR82, IL27RA, IFI16, STARD8, ABCB1, AMBRA1, PRKAA1, MUC16, NUSAP1, DHX35, TUBGCP4, RMI1, MTMR4, POLL, KCTD12, MED21, ELAVL2, WDR3, ABCC4, PRPF19, NDC1, ITGB8, TBC1D10C, MCM4, CHORDC1,
DGCR6L, RFXANK, ZDHHC7, SOCS5, MRPL34, VNN2, PEX11B, TRIM32, SNRPD3, CCNE2, CYTH1, TUBA1C, ADPGK, PHTF1, KPNA3, OGG1, PIK3R4, C3, FANCI, DCPH1, SEPSECS, TMSB10, C3AR1, DNAJC9, RNF125,
TOMM22, ACLY, BMPR1A, CLEC4A, HNRNPR, RMND1, EGLN2, GSR, UBE2G2, RAB17, SLC61A1, TNFAIP8, SYNJ1, SNRPD2, SHMT1, F3, PSMD12, TAX1BP3, DUSP14, FARS2, PRP4K, CHAF1A, LSM6, SLC37A4, NFRKB,
OSMR, PSMD3, MATR3, OBI1, PRMT1, LETM1, GCNT2, OSBPL3, AGL, RBM23, ALKBH1, WDR76, EXD2, CHAD, STARD7, PRUNE1, MEPCE, POLR2E, TUBB4B, ANK1, WDR70, NIF3L1, RRM2, ALDH1A1, DDX52,
HEATR3, TIMM10B, ASF1B, CDKN2AIP, TCTN3, LMNB1, DCPS, PKIA, NUCKS1, ERI3, CCNC, SNX1, RRAD, CCND3, RAB27A, HNRNPK, UTP18, GPS1, MPDU1, CENPX, YARS2, SLC22A4, TMEM259, ELAVL4, SLC43A3,
CDK4, PDF, FBL, UXT, CAPZA1, U2AF2, WBP11, MRPS7, SMAD4, IPO7, DHCR24, DNAJA2, CPVL, EXOSC9, NSDHL, AMDHD2, PSMA2, PRPS1L1, SUMO2, COPS4, CD320, MOAP1, ANAPC15, COPS7B, HAT1,
ABHD17A, PPIP5K1, EIF3G, DENND2B, PRPF4, DNAJC15, RELN, GTF2I, SOAT2, FRAT1, UBE2L3, GCLM, SDR39U1, ARFGAP2, BECN1, PTPRN2, ATP5F1A, MAP3K14, HNRNPF, DDX24, NHLRC2, PCGF2, PIK3R3, GTPBP8, UROD,
PDSS1, TRA2B, TUBA4B, YAP1, POLD3, XRCC5, APOBEC3C, PCYT1A, SKIC8, TRMT1L, IL1R1, ERN2, BRMS1L, TPGS1, PDCL, NAP1L4, FBXO9, CCDC170, DDX39A, LTB, HMCES, MAD2L1BP, MAB21L2, BCL7C, TNKS2,
PFDN1, RBM48, GPN2, MEGF9, RNASE6, TM9SF1, COX16, TXNDC9, DOLK, PROS1, SASH3, ESRRG, MINPP1, CHMP6, PHTF2, TNFRSF14, SLC9B2, RIPPLY2-CYB5R4, BRCA1, PSMC4, ECD, NAA16, HOXB2, GPER1, TJP2,
SS18, LILRA4, SRRT, GNAI1, FASN, SEC11A, BAG1, UBE2L6, ABHD3, PHB2, PELO, RIPK1, SCN1A, ZNF106, RPL23, TRIM68, NOC3L, PLEKHS1, ACTR1A, RAD51C, SF3B5, CHD9NB, PDHB, PALS1, METTL18,
ATP5PB, HSPA12A, MRPL19, CDK2AP1, COQ9, TMX2, ARIH1, BCL2L1, POTEF, IL7R, TSC22D3, CDC42, NUP62, XRCC6, ITGB1BP1, PABPN1, OLR1, CAPRIN1, CDCA4, ATP5MC3, TCF21, SMG8, GLCE, MCM10, DEF8,
SUOX, SLC25A10, ILRUN, PRKAR2B, PRR3, POP7, EHF, PECR, IFIT1, NECAP2, DOCK2, MAB21L1, SMN2, CLU, NUP54, HS3ST2, FAM53C, CD37, HNRNPM, PPM1D, ARRB2, ANKRD55, TOX4, FCGR2A, NDRG3,
HS6ST1, POLDIP2, GNA13, NIPSNAP2, MRM2, FBXO3, DRC3, HARS1, RBM8A, MRPS11, REPIN1, XK, LGALS3BP, TBPL1, SLC25A2, CLN3, AP2M1, ADNP2, CDC37, CYP2F1, ARHGAP15, BIRC7, NDUFB3, SLTM, MCAM

Gene list: CRCGN017_MCF10A.WT.HP_24H:A16
galangin 100.0 um perturbation at 24 h in MCF10A.WT.HP (Carcinogenome)
